Organism: Rattus norvegicus
Source: Enrichr library DrugMatrix
Set type: genes differentially expressed in rat or human cells and tissues after a compound
Resource: https://ntp.niehs.nih.gov/drugmatrix/

Up-regulated or higher (272):
Tmem11, Ube2b, Havcr1, Plin3, Ddx50, Sod2, Rab21, Zwint, Mrpl45, Nop58, Arfgap3, Ap1ar, Npm1, LOC302085, Smox, Eif3h, Ndrg1, Tmod3, Psat1, Wdfy1, Lsm14a, Tgif1, Pdk4, Btg3, Vegfa,
Lcn2, Ccn2, Bsg, Rexo2, Ccnl1, Cyp1a2, Ppp2ca, Slc16a3, Paox, Llph-ps1, Dot1l, Zfp36, Zc3h15-ps3, Txndc12, Rbis, Rab11a, Mtdh, Pim1, Ugp2, Slc3a2, Gadd45a, Dusp8, Bhlhe40, Pmvk, Csde1,
Rps20, Wtap, Slc2a1, RGD1563521, Cdh1, Cyp2e1, Srsf11, Dnttip2, Pole4, Kansl2, Rnf217, Fkbp1a, Acsl3, Rnf2, Mthfd2, Popdc2, Mef2a, Klf4, Serpina3c, Ppp1r3c, Cox5a, Atp6v1f, HIAT1, Ddi2, Cstb,
Tpt1, Ran, Rybp, Anxa5, Gem, Shb, Myh9, Lgals3, Gdf15, Ddx42, Rab24, Atf3, Btg2, Fbl, Pcbp1, Dync1i2, Hspa5, Prpf39, Psmd4, Tes, Rnh1, Myc, Jade1, Ipo4, Bzw1,
Rnps1, Acta2, Apoe, Npc2, Oser1, Golga4, Uap1l1, Gpnmb, Jtb, Fam107b, Lrrc42, Canx, Zeb1, Lrrfip2, Bri3, Clk3, Map2k1, Pgk1, Rab11fip5, RGD1565157, Mrps18b, Klf6, Ero1a, Pvr, Wbp2,
Msl2, Mrpl32, Tnfrsf12a, Plk2, Bax, Abhd2, Zfp330, Lmcd1, Pck1, Nifk, Kctd6, Zfp36l2, Eif2s2, Pnrc1, Plat, Hprt1, Lsm5, Fat1, Vdac2, Litaf, Tacr1, Skap2, Map2k5, Urgcp, LOC100912041,
Emc3, Fermt2, Furin, Ciao2b, Mbd3, Slc22a1, Cipc, Adm, Dennd5a, Commd9, Apoa5, Ndel1, Lamtor1, Rpsa, Glod5, Atp6ap2, Cyp51, Casp4, Atp6v0b, Pdlim1, G0s2, Gtpbp2, Slc38a2, Shmt2, Vps29,
Sertad2, Fosl1, Ubald1, Rheb, Pdcd2, Pum3, Rab5a, Dsp, Cav1, Arl8b, Vps51, Dynll2, Egln1, Nrg1, Arih1, Fhl2, Immt, Adh1c, Etf1, Eif4ebp1, Gbe1, Cdv3l1, Zfp36l1, Med10, Pelo,
Idi1, Fetub, Lars1, Mapk6, Junb, Stbd1, Bag2, Mat1a, Prmt2ip, Ethe1, Pdrg1, Msmo1, Tsc22d2, Itgav, Dstn, Tpm4, Pfdn2, Ola1, Ets2, Spsb1, Cdkn1a, Pgam1, Eif5b-ps1, Dnajb9, Cdr2,
Armc10, Hrg, Hmox1, Sars1, Brd2, Nme2, Pdlim5, Stk10, Itpkc, Actr10, Hspb8, Ttn, Yae1, Isg20l1, Enc1, Wfdc2, Ifrd1, Nup153, Dohh, Cyp3a23-3a1, Palm2akap2, Mcl1, Dio3, Pdcl3, Rpl23,
Ewsr1, Smim14, Sc5d, Ppp1r15a, Hip1r, Cars1, Arhgap21, Gpbp1, Rpf2, Slc25a33, Kmt5a, Rps3a, Gar1, Pprc1, Clta, Cisd1, Cyp3a18, Spns1, Atp6v1c1, Phlda3, Tollip, Cxcl10

Down-regulated or lower (328):
A2m, Acadl, Actl6a, Adi1, Adora3, Adtrp, Auh, Agrn, Ak3, Akr1a1, Akr1d1, Akr7a3, Alad, Alcam, Aldh3a2, Alg5, Anapc11, Anapc5, Anp32a, Ap3m1, Apcs, Apoa1, Apoc1, Arf4, Arhgap8,
Arl2bp, Arl6ip5, Atosb, Atp5f1a, Atp5f1c, Atp5f1d, Atp5mc1, Atp5mc2, Atp5mc3, Atp5po, Azgp1, Baat, Babam1, Babam2, Bach1, Banf1, Bcap31, Btbd2, Bud31, C13h1orf115, C18h18orf32, C4bpa, C9, Ca3, Calm2,
Calm3, Cavin3, Ccl2, Cd1d1, Cd63, Cdipt, Cdo1, Ciapin1, Cideb, Cldn3, Cmtr1, Cnn3, Cnot8, Cnp, Coa5, Copb2, Copg1, Cops4, Cops6, Copz1, Cox19, Cp, Cpn1, Cr1l, Creg1,
Creld2, Cryab, Ctdsp1, Ctsc, Ctsf, Cxcl1, Cxcl11, Cyb5a, Cyp2c22, Cyp4f6, Dcakd, Decr1, Depp1, Dhrs1, Dnajc3, Dpagt1, Dpp4, Dram2, Dus1l, Dusp3, Dync1li2, Ebpl, Eci3, Eef1g, Ei24,
Eif5, Emc10, Ephx1, Esd, Exosc4, F5, Fbxo9, Fbxw5, Fkbp11, Fmo5, Fth1, Gabarap, Gc, Gclc, Glul, Glyatl2, Golga7, Grhpr, Gsta2, Gstm1, Gsta3, Gstt3, Gtf2h5, Guk1, Gypc, Hcfc1r1,
Higd2a, Hnrnpk, Hnrnpm, Hp, Hspa8, Hspe1, Irf7, Itih3, Itm2c, Itpa, Kcna2, Khk, Ldha, Lias, LOC100125365, LOC100910973, LOC120101643, LOC120102456, LOC685548, Lrpap1, Lsr, Lyplal1, Mal2, Mat2b, Mcee,
Mgmt, Mgst1, Mif, Minpp1, Mogs, Mpc1, Mpp1, Mrfap1, Mrpl17, Mrpl18, Mrpl41, Mrpl43, Mrpl9, Mrps12, Mrps16, Mrps23, Mrps35, Mtarc2, Mtx2, Mxd4, Naxe, Ndufa5, Ndufb5, Ndufb8, Ndufs7,
Nedd4, Nedd8, Nfe2l2, Cbfb, Nipsnap1, Nipsnap3a, Nit1, Nme3, Notch2, Nrep, Orm1, Osbpl9, P4hb, Pabir1, Pah, Pbld1, Pdia3, Perp, Pgrmc1, Pigr, Pkig, Plbd2, Plrg1, Pnpla2, Pold4,
Ppa1, Ppp1ca, Ppp2cb, Prdx1, Prdx4, Prelid1, Psma4, Psmb10, Psmb3, Psmb7, Psmb9, Psmd13, Psmd2, Psmd3, Psmd6, Psme1, Psme2, Psme4, Psmg1, Ptgr1, Pttg1ip, Pyroxd2, Rab38, Rab5if, Rack1,
Rarres2, Rbbp7, Rbp1, Rbpms2, Reep6, RGD1561181, RGD1564906, Rhoc, Rnase4, Rnaset2, Rnf114, Rpl10, Rpl10a, Rpl12, Rpl32, Rpl6, Rps11, Rps15, Rps19, Rps5, Rps6, Rrp7a, Sae1, Sar1b, Sdf2l1,
Sdhb, Sdhd, Selenbp1, Selenof, Selenop, Selenow, Sephs1, Sephs2, Serp1, Serpina10, Serpina3n, Serpinb9, Slc22a18, Slc39a4, Slc40a1, Slpi, Smad5, Snw1, Sod1, Srd5a1, Srsf5, St3gal6, Stap2, Stat3, Stmp1,
Stt3b, Swi5, Tagln, Tagln2, Taldo1, Tardbp, Tcp1, Timm13, Timm23, Tm4sf4, Tm9sf2, Tmbim6, Tmed2, Tmed7, Tmed9, Tmem134, Tmem147, Tmem14c, Tmem176a, Tmem205, Tmem223, Tmem256, Tmem41a, Tmem50a, Tmt1a,
Tomm22, Trak2, Tram1, Trap1, Trappc1, Tsen34, Tspan31, Tst, Tuba1b, Tubb4b, Tubb5, Txndc15, Ube2l6, Ubl4a, Ugdh, UGT1A6, Ugt2b15, Urah, Urod, Uso1, Vamp5, Vmp1, Wdr83os, Xpo7, Yipf1,
Zdhhc16, Zfand6

Gene set: Marimastat-1000 uM in DMSO-Rat-Primary rat hepatocytes-1d
